Organism: Homo sapiens
Source: Harmonizome dataset LINCS L1000 CMAP CRISPR Knockout Consensus Signatures
Set type: gene perturbation
Association: gene-gene associations by differential expression of gene A following perturbation of gene B
Measurement: gene expression by L1000 assay

Increased expression (250):
RPS4Y1, CDCA4, EIF1AY, CHP1, DEFB1, KDM5D, CRIP2, ABCC4, ID1, SLC3A1, FGFR3, RPS5, FABP1, HS2ST1, LYZ, TXNDC9, IARS2, REG1A, MYCN, PCK1, TFPI, LGALS2, EIF5A, AK4, AKR1C3,
PRKACB, LST1, FZD5, PLK1, MMD, PRKCB, NAT1, CXCL9, IMPA2, CDC42, GINS1, GATA2, NQO2, CARHSP1, PXMP2, APOA2, REG3A, DMAC2L, L1TD1, CRIP1, SLC25A15, ELOVL6, FXYD2, SNHG32, CHKB,
NCOA4, ST6GAL1, CCNB2, FNTA, SMAD6, PCCA, DEFA6, LBR, VANGL1, PHF20, FOXF1, GLDC, NXT1, HELLS, CDH6, LYPD1, PRKCQ, CXADR, DEFA5, ESD, GSTO1, CRYL1, VCAM1, PSMD10, INSIG1,
RAP2A, HMGCS1, CPVL, MCUR1, TYRP1, MRPL57, GALNT6, LEPR, SINHCAF, DNMT3B, ST18, SERINC5, APOB, PLA2G2A, PITPNC1, ZNF217, TMEM14B, BIRC5, RAB13, ASRGL1, CHMP6, HMG20B, PCNA, NFKBIE, IGFBP1,
PPA2, RAB4A, FBXO5, FABP5, ACO1, TAL1, CPS1, LAPTM4B, ID2, RNF167, CA2, PBLD, DMBT1, OLFM4, DHCR24, SNRPG, ANPEP, SLC25A46, COBLL1, KYAT3, OSMR, RWDD1, POGLUT2, ZNF124, PRDX4,
OAT, CDKN3, BEX3, BPHL, RGS10, APOA1, STEAP1, LSM2, POLR2D, HMGN4, RDH11, METTL5, DEGS1, DNAJA3, CD3D, CNOT7, KIF20A, TM9SF3, NANOG, DCPH1, SIVA1, REG1B, GTSE1, SPCS3, F2R,
SH3BGRL, RNF5, NMU, DDHD2, CAMLG, SLC44A4, MRS2, ERGIC3, ALG5, CDKN1B, PEX10, CCNA2, USP9Y, NR1H4, OSTM1, LIPT1, SEPHS1, RIPK4, CASP10, RAB32, SCD, GUCY1B1, NUTF2, CRBN, TEX30,
ICAM2, TNFAIP2, ITGAE, FAM171A1, H2AC25, DLGAP5, TRAPPC4, FKBP14, PDZK1IP1, HOXC6, NHS, ALDOB, PLBD1, TENT5C, TUBB2A, HGSNAT, AKR7A2, THOC7, LIN28A, SLC38A2, SERPINE2, GIMAP6, RPA3, DHDDS, CST3,
DPEP1, EPHB2, CCDC47, PSIP1, LSM6, NNMT, DAPK1, FUCA1, UGT2A3, TSEN2, COMMD8, PSMA5, ANXA4, RPL29, RMND1, PDZD8, TNFAIP8, SELL, ARPC5, MSMO1, PCGF2, HLTF, GLO1, RACGAP1, GMDS,
IL10RB, UBR7, EMP3, NARF, ZFYVE21, PRIM1, NUSAP1, FCER1A, LEFTY1, TCEAL9, PTGER3, TSPAN6, RPS27L, ZMYM1, APOC3, CLCA1, BARD1, VBP1, XPNPEP1, ATP6V1B1, PON2, VRK1, TMBIM4, MTTP, TMEM165

Decreased expression (250):
XIC, MX1, IFIT1, IFI27, APOD, IFI44L, MEF2C, CCN2, TCN1, ISG15, NTRK2, OAS2, HERC6, ANO1, LGALS3BP, AZGP1, IRF9, PTN, OAS1, KRT15, KRT5, POSTN, ISG20, CEACAM6, S100P,
SYT1, INHBA, RGS4, SCGB2A2, CYP4B1, KRT14, ALOX5AP, RRAGD, IFI6, RCAN1, TNNC1, SPATS2L, IFI44, TFF3, SFRP4, LRRN3, OLFML2A, OAS3, IFIT3, IRS2, TCF4, TAGLN, MGP, DST, FMO2,
SCGB1D2, USP18, MYBPC1, PPP1R15A, GSTA1, RGCC, COCH, DKK1, SRPX, GPM6B, SCPEP1, CKAP4, TTN, XAF1, STK10, KRT17, OXA1L, FXYD3, AKAP12, LAMB3, KRT19, EHD3, HERC5, DLK1, WIF1,
CLDN8, RET, CAPN3, IKBKE, GADD45A, HEY1, FIS1, TP63, PKIA, THBS4, PLEKHB1, FABP4, EFHD1, NDRG4, ALDH1A3, PEG10, TRAF3IP2, GABRP, NUPR1, RFTN1, SERPINB5, PALLD, ASPN, IRF7, IFIH1,
FXYD1, KRT6A, NES, RGS16, SP100, TBX3, H2BC12, IKZF1, PARP8, PCOLCE2, AUTS2, KLHL41, IRAG2, FXYD6, KRT81, SORBS2, RSAD2, AK1, CXCL8, AGR2, MYL1, FOSB, ITGAM, TENT5A, SAMD9,
ENTREP1, ASAP2, PADI2, FMOD, NFATC3, SEMA3C, CD9, HSPB8, PDE4DIP, CHRNA1, AREG, PTHLH, ACTA1, BMP7, STC2, MX2, SMC1A, IFRD1, PDE8B, UBE2L6, CKM, GAB2, ATP2A2, FBN2, IGF1R,
PODXL, IRF6, NCOR2, AKAP13, CYB5R2, TPD52L1, DUSP4, MET, IFIT2, TNNC2, IGF2BP3, STK26, TPBG, FEZ1, VGLL4, CCP110, ZIC1, PCDH17, SLN, ABCG1, HSPA1A, LGR5, SMURF1, AEBP1, INHBB,
MFAP2, ISLR, RIGI, RHOBTB3, ELF5, RTN2, NDRG2, DRAP1, CES1, ROBO1, COXFA4L2, AKAP9, LIMCH1, MYH3, ST3GAL5, SLC2A10, GSTA4, XYLT1, NELL2, MYO1B, EGFL6, MED22, SCGB1A1, PIP, FOSL2,
KRT7, PLXNA1, FGF1, TFF1, KRT13, CRABP1, ACTA2, UXT, FGF9, DDAH1, LTF, ELAPOR1, STK38L, KLF5, INSR, CD59, MPPED2, EDNRA, HBEGF, MIA, TSPYL5, ZNF589, PAM, PDGFRL, SPTBN1,
GPRC5A, MAP3K5, RYR1, TNNI2, ADAM12, TNNI1, CMAHP, NID1, ATP8A1, PARP12, AGTR1, FAM107A, DYSF, SPRY4, PER1, USP11, RELB, AZU1, ACTC1, MXRA5, VLDLR, SOX10, RBM23, NOD2, CTSZ

Gene set: GJD4
gap junction protein, delta 4, 40.1kDa. Connexins, such as GJD4, are involved in the formation of gap junctions, intercellular conduits that directly connect the cytoplasms of contacting cells. Each gap junction channel is formed by docking of 2 hemichannels, each of which contains 6 connexin subunits (Sohl et al., 2003 [PubMed 12881038]).[supplied by OMIM, Mar 2008] (NCBI Entrez Gene Database, 219770)
Link: https://ncbi.nlm.nih.gov/gene/219770
